PROKR2 knockdown 96h HCC515
Homo sapiens, Enrichr library L1000 Kinase and GPCR Perturbations

Set type: genes differentially expressed after knockdown, knockout, mutation or overexpression of the named gene
Resource: https://clue.io/

Up-regulated or higher (300):
AARSD1, ABCC8, ABO, ACAP1, ACSBG1, ADAM3A, ADAMTS7, ADARB2, ADCY10, ADRB3, ADTRP, AKT3, ALLC, AMZ2, ANAPC2, ANK2, ANKRD1, ANKRD34C, APBB3, ASNS, ATRX, BCO1, BFSP2, BICRA, BRCC3,
BTBD7, CA6, CACFD1, CACNA1A, CACTIN, CADPS, CBLB, CBLL1, CBR4, CCAR2, CCDC198, CCN5, CCZ1, CD226, CD3G, CDH18, CDH22, CEACAM4, CEP131, CEP97, CFAP46, CHD4, CHMP3, CHRNA10, CHRNA2,
CLEC16A, CLUL1, CNBP, CNOT1, COQ9, CORO2A, CPA4, CSN2, CTDSPL, CYP2W1, CYSLTR2, CYTH3, DCAF13, DCAKD, DDX27, DDX3X, DDX4, DGCR5, DHX34, DLGAP1, DNAH9, DNAI2, DOC2A, DRD1, DSPP,
DTWD1, EDDM3A, EEA1, EIF4EBP2, F10, F2RL2, F8, FAM124B, FAM32A, FARS2, FBXL14, FBXL8, FIP1L1, FMR1, FPR1, FUS, FUT6, FXR2, GABRG2, GABRR2, GDF11, GDI1, GDNF, GIMAP6, GMNN,
GNAT3, GOLGA6A, GOLGB1, GPR132, GPS2, GRB7, GRIA1, GRIK2, GSTZ1, GUSB, H2AC18, H2BC11, H3C11, HABP4, HCK, HEMK1, HLA-DRB4, HOXB1, HOXB8, HOXD12, HPSE2, HRH2, IFT54, IGF2-AS, IL12RB1,
IL25, IQCH, ITGAL, KATNB1, KCNA10, KCNC3, KCND1, KCNJ5, KCNK13, KIAA0319, KIF25, KIF25-AS1, KIR2DL1, KRT35, KTN1, LGALS9, LGI2, LILRB5, LIPA, LIPC, LNPEP, LOC100287483, LOC100287590, LOC145678, LRRC23,
LUZP2, MADCAM1, MAGEB4, MAGEH1, MAP1S, MAPK8IP3, MAPKAPK5, MCCC2, MIA2, MICOS10P1, MIR622, MRPL34, MTMR3, MTNAP1, MYBL2, MYO1F, NCF1C, NDUFA8, NDUFAF5, NFYB, NIPBL, NME5, NPFFR1, OLFML1, ONECUT2,
OR7E14P, ORC5, P4HTM, PACC1, PARD6A, PARP11, PARP12, PCDHA5, PCSK6, PDC, PDCL, PDE1B, PDE3A, PDE3B, PDE6A, PELP1, PHF3, PIH1D1, PKD2L2, POM121L2, POM121L9P, PPIL6, PRKCE, PRKCQ, PROSER1,
PSMB10, PSMG2, PTGIR, QTGAL, RAB4B, RAD52, RASSF8, RBMXL2, RET, RFXAP, RGS13, RITA1, RNASEH2B, RPL7, RS1, RSBN1, S1PR4, SAMD9, SASH3, SBNO2, SCN11A, SEPTIN10, SERHL2, SHH, SIAH1,
SLC17A6, SLC19A4P, SLC25A23, SLC35E3, SLC5A12, SMG6, SNRNP35, SNRPG, SOCS7, SOS2, SOX1, SOX21, SPA17, SPACA9, SPATA31C2, SPATS2L, SRSF8, SSTR1, SSTR4, SSTR5, SSX3, ST3GAL5, STXBP2, SUGP2, SUV39H2,
SYTL2, TAF4, TAS2R14, TCF20, TCTA, TEX28, THBS3, THRA, TMEM267, TOB2, TOMM40, TRANK1, TRAPPC14, TRAPPC9, TRIP13, TRPC4AP, TTC3, TTC33, TTC9, TTI2, TTLL5, TTTY14, TUBA8, TUBGCP2, UBFD1,
UBQLN3, UCP1, UPF1, URB1, UTRN, VGLL3, VWA5A, WARS1, WDTC1, WNT11, WWP2, XAB2, XRCC4, XYLB, YJU2B, ZBTB22, ZKSCAN5, ZNF227, ZNF419, ZNF442, ZNF518A, ZNF764, ZNF787, ZNF84, ZNRF4

Down-regulated or lower (300):
AAMDC, ABCA1, ABCB8, ABCF3, ACKR2, ADAMTS8, ADGRF5, ADI1, AFF3, ALK, ANGPTL3, AOC4P, APPBP2, APTX, ARHGAP17, ARMC6, ARMH3, ART1, ATG9A, BBS1, BCL2L11, BCL2L13, BCL7B, BTN2A3P, C11ORF48,
CABP1, CACNA1S, CACYBP, CALU, CCDC30, CCDC93, CCK, CD6, CDC25A, CDC42EP2, CELF1, CENPN, CHRD, CHRNA6, CHRNE, CHRNG, CHST3, CLDN5, CLEC4M, CLIP1, CMKLR2, CNNM3, CREBZF, CRY1, CRYBB2P1,
CSK, CSRP1, CTF1, CYP4F8, CYTH1, DCAF8, DDR1, DIS3, DNAJC10, DYNC2I1, DYRK3, EBI3, EDA2R, EDEM2, EEF1E1, EEF1G, EEF2, EFHD2, EIF2B5, ELK4, EMC1, EPOR, ERG, EVA1B, EVX1,
EXT2, FAM106A, FAM110D, FAM186A, FAM66D, FBXO22, FBXO5, FEZ2, FH, FKRP, FNBP4, FTH1P5, GABARAPL2, GALNS, GAPVD1, GBP2, GOLGA1, GOLGA2, GOLGA4, GPATCH4, GPR161, GRAMD1B, GYPA, HBQ1, HBZ,
HDAC3, HECW1, HERC4, HOXD9, IL2RB, INPP4B, INTS15, IRF3, ISG20L2, ITGA10, ITGAE, JUN, KIAA0319L, KIF5C, KIR2DL2, KLHL29, KLK14, KPNA1, KRT19P2, LFNG, LINC00474, LOC100506469, LOC339290, LOC730227, LYPLA2P1,
LYVE1, MAGEA10, MAP3K19, MAP3K5, MAP3K9, MARCHF3, MARK3, MCF2L-AS1, MCM2, MEAF6, MED27, MED6, MEF2A, MEF2D, MGAT5, MGST2, MIF, MIR600HG, MMP11, MOCOS, MPZ, MRPL11, MRPL39, MRPL49, MT4,
MTCH2, MTNR1B, MXD1, MYL7, N4BP2L2-IT2, NAA35, NDUFA2, NEMF, NGLY1, NOS1AP, NPHP4, NRDE2, NTSR1, OFD1, OGFR, OR12D2, OR1F1, OR5I1, OR7C2, OTUD7B, P2RY2, PADI4, PDE11A, PEX13, PGK2,
PGR, PHC3, PIGN, PIK3R4, PITPNB, PIWIL1, PIWIL2, PLSCR3, PLXNA2, PMF1, PNLIPRP1, POLR2L, POP4, POU2AF1, POU5F1B, PPP2R5B, PRORP, PRRC2A, PSMD1, PTDSS2, PTPRD, RAP2B, RBM34, RFPL3, RFX2,
RHAG, RHD, RIT1, RMND5A, RNASEL, RNF40, RPL18, RPL32, RPL39, RPLP0, RPS14, RPS16, RPS18, RPS19, RPS23, RPS5, RPS6, RRAGA, RSL1D1, RUBCN, SBNO1, SCAND2P, SCIN, SCN5A, SCYL3,
SDC1, SDHAF1, SEC24A, SEC31B, SELENOF, SERPINB8, SEZ6L2, SH2B3, SH3BP5, SHOX, SHPK, SIPA1L3, SLC11A1, SLC2A8, SLC35C1, SLC39A9, SLC9A7, SLCO1B1, SMAD9, SMO, SND1-IT1, SNRPN, SNX15, SNX27, SNX4,
SPC25, SPRR3, SS18L2, ST14, SUPT3H, SUZ12P1, TAAR3P, TAS2R13, TDP2, TFDP3, TMEM151B, TMEM212, TNNI3K, TOMM70, TONSL, TOR1A, TOR3A, TRAF4, TRBV10-2, TRIM10, TRIM15, TRIM21, TRIM25, TSPOAP1, TSPY1,
TSPYL1, TTC28, TUBD1, TUBG2, TXNL4A, UBE2L3, ULBP1, ULBP2, USP47, USP49, VCAN, VCP, VPS45, VPS8, VSX1, WBP11, WDR26, WNT1, YIPF4, ZC3H7B, ZCCHC8, ZDHHC8BP, ZNF408, ZP2, ZZEF1
